# YIPF4

Organism: Homo sapiens
Source: CM4AI KOLF21J CRISPRi Gene Perturbation Atlas, Harmonizome

Up-regulated genes (242):
LRRN4CL, PASD1, LCP1, MSLN, SPATA4, WNT16, CARD16, ACTG2, FAM162B, POM121L2, SLN, XPNPEP2, SAXO2, PON1, TPH1, BCL11B, PARP3, C8orf74, SCGB1A1, GPR55, CKAP2L, ZNF521, LCN1, SCGB2B2, CFH,
GREM1, SPRTN, MIXL1, FAIM2, SOSTDC1, COL9A2, C2orf66, B3GNT6, GLIPR1L2, LOC112694756, FAM209A, CCDC9B, MICAL2, ARCN1, MOBP, SLC46A2, PCDHAC1, SRD5A2, C3orf22, SUPT4H1, MRLN, NLRP7, ATOH7, NGB, CHRD,
SYCP2, IMMT, OR8D4, ALOX15B, FAM228A, GTF2A2, PDZD9, CHRNA10, LCP2, APOH, MPV17L, MOS, GPRC5A, VMA21, AGTR1, PTBP3, PPEF2, AMER2, THBD, SERPINA5, MYO16, KCNE3, FBXO47, PCDHGC4, AIPL1,
GPR75-ASB3, TCAP, MMP12, CDK4, LOC107986837, CD22, RPA4, CIROP, DPH6, TAS2R13, MROH7, AXIN1, ENTPD8, TMPRSS3, EXO1, BTBD17, SCIN, ACADS, GPR151, GRK6, NIM1K, GSDMB, TEX19, ALDH1A1, ADAMTSL5,
RPS7, SLC6A19, SCRT2, GJA5, STARD5, CCR9, BMX, ARR3, PMP22, ELOVL3, IL5, GRM2, MAP3K7CL, SPATS1, MYEOV, CYP3A4, CORO2A, SURF6, TSGA13, GCOM1, CD6, CALML6, RABIF, ABI3BP, THBS3,
RPS6, TMEM212, SLC25A34, ELOA2, COA8, NUTM2G, CXCL1, PCDHGA2, CILP2, INHBE, ZNF266, PABPC1L2B, SMPX, CLEC20A, TMA7B, SIGLECL1, KLF18, TM7SF2, HABP4, PSD2, LRRC53, ADAM2, AHSG, DDTL, NOTCH2NLR,
SSTR1, PAGE4, NOD2, BRDT, KNSTRN, STARD3, CCDC68, SCNN1B, ALKBH5, PTK6, KCNJ9, CELF3, ASB17, CCDC70, TRA2A, CCDC42, CAPS, NLRP3, CRYBB2, SYT14, DRC7, ZNF492, SURF1, NANOS3, LY96,
BFSP2, PNLIPRP1, CPB2, CASQ1, H4C6, RIMKLB, KLHL7, ACOT1, MS4A13, EFHC2, ACKR2, ATP1A4, SH3TC2, MYOM3, TSKS, CCDC66, INHBB, EPN3, CPLX3, DNAH12, MAGEA2, ATP6V1H, NOA1, LYSMD3, AWAT1,
PIK3R6, RSPO1, TEX13C, TXLNB, ADRB3, MSX2, ELOA, CRH, MYL7, NPIPB8, PLAA, ZNF140, CD226, PRELP, FBXO40, SRP72, CIMAP1B, OR2AT4, IL17REL, LPA, AIMP2, TMSB4X, NETO2, TM4SF20, LTK,
HSPA6, KLF1, OTUD6A, PSG8, PDILT, UTS2, TBC1D9, RNF227, IL4, PTPN22, FABP12, FBXL8, PLEKHG5, MRPS9, EPCIP, CHAD, PROC
